LJP006 MDAMB231 3H-BI-2536-10
Homo sapiens, Enrichr library LINCS L1000 Chem Pert

Set type: genes differentially expressed after treatment with a drug or compound
Resource: https://clue.io/

Up-regulated or higher (85):
- ABAT (4-aminobutyrate aminotransferase)
- ADM (adrenomedullin)
- ARG2 (arginase 2)
- ATF3 (activating transcription factor 3)
- BAMBI (BMP and activin membrane bound inhibitor)
- BCHE (butyrylcholinesterase)
- BTG2 (BTG anti-proliferation factor 2)
- CD34 (CD34 molecule)
- CDKN1A (cyclin dependent kinase inhibitor 1A)
- CEMIP2 (cell migration inducing hyaluronidase 2)
- CHEK2 (checkpoint kinase 2)
- CSGALNACT1 (chondroitin sulfate N-acetylgalactosaminyltransferase 1)
- DNAJB1 (DnaJ heat shock protein family (Hsp40) member B1)
- EEF1A2 (eukaryotic translation elongation factor 1 alpha 2)
- EGR1 (early growth response 1)
- EGR3 (early growth response 3)
- ENDOD1 (endonuclease domain containing 1)
- EPHA4 (EPH receptor A4)
- FABP1 (fatty acid binding protein 1)
- FKBP14 (FKBP prolyl isomerase 14)
- FOSB (FosB proto-oncogene, AP-1 transcription factor subunit)
- GADD45B (growth arrest and DNA damage inducible beta)
- GDF15 (growth differentiation factor 15)
- GLS (glutaminase)
- GUK1 (guanylate kinase 1)
- H1-2 (H1.2 linker histone, cluster member)
- H2AC6 (H2A clustered histone 6)
- H2BC12 (H2B clustered histone 12)
- H2BC12L (H2B clustered histone 12 like)
- H2BC5 (H2B clustered histone 5)
- H3C10 (H3 clustered histone 10)
- HBB (hemoglobin subunit beta)
- HERPUD1 (homocysteine inducible ER protein with ubiquitin like domain 1)
- HSPA6 (heat shock protein family A (Hsp70) member 6)
- ID2 (inhibitor of DNA binding 2)
- IER5 (immediate early response 5)
- IGFBP5 (insulin like growth factor binding protein 5)
- INSIG1 (insulin induced gene 1)
- ITM2A (integral membrane protein 2A)
- KCNK3 (potassium two pore domain channel subfamily K member 3)
- LGMN (legumain)
- LTBP3 (latent transforming growth factor beta binding protein 3)
- LYN (LYN proto-oncogene, Src family tyrosine kinase)
- MAB21L2 (mab-21 like 2)
- MAF (MAF bZIP transcription factor)
- MAN1A1 (mannosidase alpha class 1A member 1)
- MCAM (melanoma cell adhesion molecule)
- MMP1 (matrix metallopeptidase 1)
- MSX1 (msh homeobox 1)
- MTSS1 (MTSS I-BAR domain containing 1)
- MTUS1 (microtubule associated scaffold protein 1)
- NPR3 (natriuretic peptide receptor 3)
- NR4A1 (nuclear receptor subfamily 4 group A member 1)
- NR4A2 (nuclear receptor subfamily 4 group A member 2)
- NR4A3 (nuclear receptor subfamily 4 group A member 3)
- NRIP1 (nuclear receptor interacting protein 1)
- NT5E (5'-nucleotidase ecto)
- OAT (ornithine aminotransferase)
- PAPSS2 (3'-phosphoadenosine 5'-phosphosulfate synthase 2)
- PDLIM5 (PDZ and LIM domain 5)
- PECAM1 (platelet and endothelial cell adhesion molecule 1)
- PELI1 (pellino E3 ubiquitin protein ligase 1)
- PLPPR4 (phospholipid phosphatase related 4)
- PRKAR2B (protein kinase cAMP-dependent type II regulatory subunit beta)
- PRKCH (protein kinase C eta)
- RGS2 (regulator of G protein signaling 2)
- RPS6KA2 (ribosomal protein S6 kinase A2)
- RSRP1 (arginine and serine rich protein 1)
- RUBCNL (rubicon like autophagy enhancer)
- RYBP (RING1 and YY1 binding protein)
- SCG2 (secretogranin II)
- SCN3A (sodium voltage-gated channel alpha subunit 3)
- SDC2 (syndecan 2)
- SELENOW (selenoprotein W)
- SH3BP5 (SH3 domain binding protein 5)
- SIK1 (salt inducible kinase 1)
- SRSF7 (serine and arginine rich splicing factor 7)
- TCIM (transcriptional and immune response regulator)
- TMT1A (thiol methyltransferase 1A)
- TNFAIP3 (TNF alpha induced protein 3)
- TSPAN13 (tetraspanin 13)
- TSPAN7 (tetraspanin 7)
- UCP2 (uncoupling protein 2)
- ZFP36 (ZFP36 zinc finger CCCH-type)
- ZNF331 (zinc finger protein 331)

Down-regulated or lower (76):
ADO, ADRB2, ALDH3A1, ANXA10, AREG, AURKA, AZU1, BEX1, BMP4, C1R, C1S, CCL19, CCNF, CD24, CDCA4, CHIC2, CPA3, CTSG, CXCR4, CYP1B1, DKK1, DNAJC7, ELANE, EPHA3, EREG,
EVI2B, F3, FOSL1, FST, FSTL1, FZD2, GBP1, GTPBP8, HMGA2, JADE2, JAG1, KEAP1, KRT15, LTF, MICAL2, MPO, MT1X, MUC5AC, NAV3, NOTCH2, NR3C1, NUP62, PDGFC, PLAC8, POSTN,
PTX3, RNASE2, RRS1, RTN1, S100A2, SCAF8, SCGB1D2, SERPING1, SMAD3, SNAI2, SPDL1, SPP1, SPRY2, SULT1C2, SUPV3L1, SUV39H1, TCERG1, TCN1, TFAP2A, TFF1, TICAM1, TM4SF1, TNPO1, TPSAB1, TPSB2,
ZNF232
